Organism: Homo sapiens
Source: Enrichr library LINCS L1000 Chem Pert
Set type: genes differentially expressed after treatment with a drug or compound
Resource: https://clue.io/

Up-regulated or higher (24):
ADORA2B, BEX4, C3, CCDC92, CD9, COL11A1, DDX21, ETS2, GADD45A, GREM1, HSPA6, HSPH1, IER5, IPO13, KRT18, LGALS3BP, LGALS4, MXRA5, MXRA7, NACC2, PDXK, PLEKHM1, SESN1, TLCD3A

Down-regulated or lower (32):
- AHSP (alpha hemoglobin stabilizing protein)
- ANP32E (acidic nuclear phosphoprotein 32 family member E)
- ATF5 (activating transcription factor 5)
- BNIP3L (BCL2 interacting protein 3 like)
- CCNB2 (cyclin B2)
- CD200 (CD200 molecule)
- CDH2 (cadherin 2)
- CSF2RB (colony stimulating factor 2 receptor subunit beta)
- DLC1 (DLC1 Rho GTPase activating protein)
- DMD (dystrophin)
- EIF5A (eukaryotic translation initiation factor 5A)
- FGFR1 (fibroblast growth factor receptor 1)
- GSTA4 (glutathione S-transferase alpha 4)
- GTPBP8 (GTP binding protein 8)
- HBB (hemoglobin subunit beta)
- HBD (hemoglobin subunit delta)
- ID2 (inhibitor of DNA binding 2)
- IGFBP2 (insulin like growth factor binding protein 2)
- KIF20A (kinesin family member 20A)
- NIBAN1 (niban apoptosis regulator 1)
- NPY (neuropeptide Y)
- NR2F2 (nuclear receptor subfamily 2 group F member 2)
- NUSAP1 (nucleolar and spindle associated protein 1)
- OAT (ornithine aminotransferase)
- PDE4B (phosphodiesterase 4B)
- PSIP1 (PC4 and SRSF1 interacting protein 1)
- RGS2 (regulator of G protein signaling 2)
- ST3GAL5 (ST3 beta-galactoside alpha-2,3-sialyltransferase 5)
- TESC (tescalcin)
- TNFSF10 (TNF superfamily member 10)
- TSPYL5 (TSPY like 5)
- WWTR1 (WW domain containing transcription regulator 1)

Set: LJP007 A549 24H-PHA-767491-10
